Gene set: Amyotrophic Lateral Shortens Neurotoxicity GSE106386 2
Species: Mus musculus
Database: Enrichr library RNAseq Automatic GEO Signatures Mouse
Study: GSE106386
Set type: genes differentially expressed between conditions of a GEO RNA-seq study

Up-regulated or higher (250):
Tcf20, Bcl11b, Cntfr, Has3, Fign, Dennd2d, Scarf1, Mapk12, Syne2, Igsf9, Tox3, Rnd3, Fes, Trim59, Eva1b, Myo15b, Eps8l3, Tcirg1, Lcor, Msantd4, GM10801, Zfp516, Zfp708, Fam53b, Trpm4,
Zfp407, Ldlrap1, Tmem88, Mst1r, Avil, Muc1, Cmya5, Trim66, Sla2, Rhof, Prkd2, Col16a1, Hhipl2, Mpp4, Kdr, Polg2, Hmcn2, Rapgef4, Zfp69, Adra2a, Zfp663, AI464131, Phip, Pla2g4b, Slc15a3,
GM10722, Cfap157, Duox2, Gm38356, Smarca1, Odad3, Ttn, Zfp644, Gpr26, Gm26920, Ehd2, Clcn1, Abca6, Ryr1, Capn11, Abca8a, Plcb3, Jsrp1, Arhgap45, Hpn, Itga10, Ddn, Slc17a7, Rbbp6, Adam17,
Atp8b3, Rgs8, Gm42715, Adnp, Il7, Agr2, Scube2, Myh3, Rasgef1b, Adamts9, GM10720, Nr1d1, Josd2, Hpx, Ap1g2, Sparcl1, Aoc3, Tpp1, Cpne6, Pygm, Slc29a3, Tmc8, Treh, Epor, Kit,
Per3, Abca9, GM10800, P3h3, Oxct2a, Recql4, Chrna4, Dsn1, Gnb3, GM10717, Tspan9, Cdon, Cpsf6, Clock, Aspdh, Ikbke, Srxn1, Ptgir, Itga2b, Myo15a, Helz2, Golm1, Adgrg3, Foxj1, Slc5a5,
Neb, Rbp1, Gm10167, Gpr156, Hapln4, Pcf11, Ropn1l, Chd7, Kdm3a, Alpk3, Zfp608, Col11a2, Ggt5, Duox1, Orai3, Trim36, Rgl3, Cdc6, Nefm, Tax1bp1, Lag3, Dazap1, Tecta, Ggn, Apoe,
Nek10, Syne4, Ptprh, Tfr2, Gm8826, Susd2, Rsph6a, Ptpru, Aoc2, Pld4, Triobp, Unc13d, Arhgap27, Nmu, Dnai4, Itga8, Mybphl, Ccdc24, Adgrg1, Ttc36, RP24-258B3.4, Dnaaf3, Cldn15, Stab1, Slc26a6,
Eml3, Fer1l4, Cfap70, Lat2, Pdk2, Ttc16, Adcy7, Rcc1, Lgals4, Dnah10, Tm6sf1, Tmem165, Pcdhgc3, Hspb8, Sptbn5, Ccdc82, Slc4a11, Kcnd1, Plekhg4, Hrc, GM10718, Glcci1, Stpg4, Kif19b, Cdc42ep4,
Akap13, Insyn2a, Rab25, Impg2, Klhl25, Slc12a3, Nefl, Amhr2, Spem1, Obscn, Slc28a1, Irf7, Ddit4, Ssh3, Ezh2, Kdm4a, Evpl, GM10719, GM10721, Apol6, Nim1k, Homer3, Qrich2, Col7a1, Dnah2,
Casz1, Zfp292, Sesn2, Slc15a2, Map3k6, Trim47, Txnip, Ptch2, Asic4, Misp, Ccdc88c, Pdzd7, Ubap1l, Trim10, Onecut1, Lrrn4cl, Nup210l, Cdh24, Gm28035, Tmem132e, Bbc3, Kdm5b, Srms, Tbx21, Bmp8a

Down-regulated or lower (250):
Lsamp, Ntn1, Aldoa, Rusc1, Gnal, Snap91, Slc25a1, App, Cdh13, Snhg11, Gng4, Cc2d1a, Grid2, Hs6st2, Cntnap2, Cux2, Ephb1, Pde10a, Ctnnd2, Grin1, Gpc1, Apba1, Pde8b, Kcnd2, Sh3bgrl3,
Thbs1, Ptprg, Inppl1, Sorcs1, Zwint, Htr1a, 1700025G04Rik, Trpc3, Cdk5, Slit2, Anxa2, Ctnna2, Ptprt, Tln2, Mvk, Nmnat2, Pcp4, Csmd3, Prss12, Pakap, Gm20716, Slc6a6, Atp1a3, Zfhx3, Acta2,
Aacs, Evl, Serpini1, Arrb1, Flnb, Dnm3, Haghl, Ncam1, Slc25a23, Map1a, Eef1a2, Tenm3, Gm6311, Dgkk, Ergic1, Hmcn1, Mvb12b, Slc22a23, Pou3f2, Dab1, Mboat7, Myo5b, Col12a1, Slc17a6, Kcng3,
Kcnq3, Chl1, Sez6l, Robo2, Grm7, Camk2b, Rpl10a-ps1, Ephb6, Elapor2, Sorcs3, Plcb1, Ablim3, Cntn5, Lss, GM9747, Ank2, Gm8108, Sema5a, Csmd1, Nell2, Klhl1, Rab2a, Atp8a1, Fbxl17, Lrp2,
Myt1l, Fn1, Gas7, Sez6, Map1b, Pou3f1, Pcdh17, Pcdh19, Pag1, Vtn, Atp13a2, Ncam2, Adgrl3, Cep170b, Vcan, Syn3, Cdh8, Shh, Grm5, Inpp4b, Col18a1, Lrfn5, Large1, Zfp704, Magi2,
Vat1l, Unc5d, Dpp10, Kif13a, Tns3, mt-Atp6, Nr3c2, Grik4, Reln, Kif26b, Fau, Cask, Tnc, Sstr1, St6gal2, Brinp1, Bcl11a, Gria3, Gnaq, Nectin3, Tox, Dcc, Tenm1, St6galnac5, Fras1,
Gfra1, Rnf152, Snca, Gpr149, Ptprk, Ccn2, Gm28438, Dclk1, Tle1, Ryr3, Acaa1a, Arid1b, Tox2, Lrp1b, Tac1, Ptprd, Cntnap5a, Slc16a2, Cadps, Cntnap5b, Vat1, Sulf2, Ccdc3, Pcmtd1, Prkar2b,
Meis2, Cemip, Kalrn, C1qtnf4, Megf8, Rgs6, Myh2, Kazn, Ylpm1, Dst, Grin2b, H2ac18, mt-Co1, Luzp2, Nrxn1, Man1a, Bsn, Rtl8a, Syn2, Tbcd, Atxn1, Colgalt2, Lmx1b, Nrg3, Kcnk9,
mt-Nd1, Hspg2, Mef2c, Ntrk2, Gabbr2, Sphkap, Ndufs4, Fbxo7, Cacna1e, Carmil3, Celf4, mt-Co2, Sema3a, Pcdh15, Agap1, Klhl29, Mtus2, Pfkp, Tenm2, Vgf, Hivep3, Mapk10, Enox1, Sdk1, Dis3l2,
Ntrk3, Igsf21, Erc2, Col11a1, Tafa2, Aarsd1, Ptprn2, Pbx3, Tenm4, Astn2, Tmem108, Amph, Sulf1, mt-Atp8, Fbn1, Grik1, Nav3, Mbp, Rnf208, Ppm1h, Dscaml1, Hoxa5, Cdh4, Phactr1, Zcchc18
